AA-14-DQ28_10uM
Homo sapiens, Harmonizome dataset NIBR DRUG-seq U2OS MoA Box Gene Expression Profiles

Dose=10uM, Estradiol (Novartis, 5757)

Link: https://pubchem.ncbi.nlm.nih.gov/compound/5757
Set type: drug perturbation
Association: gene-drug perturbation associations by differential expression of gene following drug perturbation
Measurement: gene expression by RNA-seq

Increased expression (1):
BUD31
